Set: Nafenopin-338 mg/kg in Corn Oil-Rat-Liver-1d
Species: Rattus norvegicus
Database: Enrichr library DrugMatrix
Set type: genes differentially expressed in rat or human cells and tissues after a compound
Resource: https://ntp.niehs.nih.gov/drugmatrix/

Up-regulated or higher (292):
Abcd3, Acaa1b, Acaa2, Acadl, Acadm, Acadvl, Acat1, Acbd6, Acox1, Acox2, Acsl1, Acsl3, Acsl4, Actn2, Adh1c, Adi1, Adipor2, Adora3, Adprs, Adsl, Adtrp, Afg3l2, Ahcy, Aig1, Akr7a3,
Alb, Aldh3a2, Anp32e, Apeh, Arf4, Asns, Atad3a, Atp5f1d, Atp5mc2, Atp5mc3, Atp5pb, Atp6v1c1, Banf1, Bri3, Btf3, Bzw1, C13h1orf115, C18h18orf32, C1qbp, C9, Camsap2, Canx, Cavin3, Ccl6, Ccna2,
Cct5, Cd63, Cdc42, Cdh1, Cdk1, Chkb, Chpt1, Ciapin1, Cidea, Clpx, Clu, Cmbl, Coa5, Cops4, Coq7, Cox14, Cpt1a, Cpt1b, Cpt2, Crat, Creg1, Crot, Ctbp1, Cul3, Cxxc5,
Cycs, Cyp3a23-3a1, Dctpp1, Decr1, Dnaja2, Dohh, Dram2, Dusp7, Dynll2, Eef1b2, Ehhadh, Ei24, Eif2s1, Eif2s2, Eif3g, Eif4a1, Eif4ebp1, Eif5, Emc6, Enc1, Enpp2, Ephx1, Ephx2, Fabp1, Fabp7,
Fads1, Fam98a, Fcf1, Fcgrt, G0s2, Gadd45a, Gars1, Gk, Glod5, Gpat4, Grhpr, Grpel1, Gsta2, Gstm1, Gstt3, Hacl1, Hadh, Hadhb, Hbs1l, Hectd1, Herpud1, Hikeshi, Hmga2, Hmgb2, Hmgn1,
Hnrnpa1, Hnrnpm, Hprt1, Hsd17b2, Hspa8, Hspe1, Iars1, Immt, Ipo7, Itpa, Jagn1, Jup, Kansl2, Kgd4, Kifc1, Larp7, Ldha, Lig1, LOC120102456, Lrp1, Lypla2, Marchf6, Mcrip2, Mdc1, Me1,
Mgll, Micos10, Mlycd, Mrpl17, Mrpl28, Mrpl30, Mrpl43, Mrps12, Mrps18b, Mrto4, Mtarc1, Nap1l4, Napa, Ncln, Ndufa3, Ndufb11, Ndufb8, Ndufs7, Nedd4, Nlgn2, Nploc4, Npm1, Nudt7, Orm1, Parl,
Pcbp1, Pdk4, Pecr, Pex11a, Pex19, Pfdn1, Pgam1, Pgrmc2, Phb2, Pigr, Plac8, Plbd2, Pnpla2, Pole4, Popdc2, Ppcs, Ppif, Ppp1cb, Ppp1r21, Prc1, Proc, Prps1, Psat1, Psma1, Psma6,
Psmb10, Psmb7, Psmd2, Psmd3, Psmd4, Pum3, Pxmp4, Rab5if, Rack1, Rad23b, Rbm8a, Rdh16, Retsat, RGD1561181, RGD1563521, Rnf10, Rnps1, Rpl10a, Rpl12, Rpl23, Rpl6, Rps11, Rps15, Rps19, Rps20,
Rps3a, Rpsa, Rraga, S100a16, Sdhb, Sec22b, Serp1, Sert1, Sf3b2, Sik1, Slc16a1, Slc25a20, Slc34a2, Slc3a2, Slc48a1, Slc4a4, Snw1, Snx3, Sorbs1, Sptbn1, Srm, Ssr2, Stradb, Sult1e1, Dst,
Sypl1, Tacr1, Tcp1, Tfam, Tfrc, Timcc, Timm13, Timm23, Timm8a1, Tmem147, Tmem14c, Tmem205, Tmt1a, Tomm22, Tox4, Tprg1l, Trim28, Tsen34, Ttc1, Tuba1b, Tubb4b, Tubb5, Uba2, Ube2b, Ube2z,
Ubl3, Ubqln1, Ubxn6, Ucp2, Ugdh, UGT1A6, Uqcrc2, Usp14, Usp18, Usp5, Vdac2, Vnn1, Wbp2, Wdr83os, Xylb, Ybx3, Ywhah

Down-regulated or lower (308):
Aadac, Abat, Abca8a, Abcb11, Abcc6, Abi1, Acly, Acp2, Acss2, Agxt2, Akr1a1, Akr1c14, Alad, Alcam, Aldh6a1, Amacr, Amfr, Ang, Aox1, Apcs, Apoa1, Apoa2, Apoa5, Apoe, Arap1,
Arhgef19, As3mt, Asgr1, Asgr2, Asic3, Aspg, Tat, Atp5f1a, Atp5mf, Atp5po, Avpr1a, Azgp1, Baat, Bckdhb, Bkgd, C1qa, C1qb, C3, C4bpa, C4bpb, Ca3, Capn15, Carhsp1, Cd302, Cdo1,
Ces1c, Cfi, Chmp5, Churc1, Comt, Copz1, Cox7b, Cp, Cpb2, Cpn1, Creld2, Cth, Ctsc, Cxcl12, Cyb5a, Cyp1a2, Cyp2a2, Cyp2c11, Cyp2c22, Cyp2c6, Cyp2e1, Cyp2f4, Cyp3a18, Cyp4f6, Cyp51,
Cyp7a1, Dab2ip, Dcxr, Ddc, Dgat2, Dhrs1, Dhtkd1, Dio1, Dlc1, Dnajc3, Dnase1l3, Uox, Dpyd, Dynlt3, Ebp, Ebpl, Egfr, Emc3, Enpep, Etfb, F10, Fahd2a, Fasn, Fbp1, Fbxo9,
Fcna, Fdft1, Fetub, Fgb, Fh, Fmo1, Fth1, Gamt, Gbe1, Gc, Gck, Gckr, Ghdc, Gldc, Glul, Glyatl2, Gne, Gnmt, Gnpnat1, Gsta3, Haao, Hao2, Hebp1, Hhex, Hmgcs1,
Hnrnpk, Hp, Hrg, Hsd17b10, Hsd17b6, HSD3B, Hspa5, Iah1, Ibsp, Id2, Idi1, Insyn1, Isyna1, Itih3, Itih4, Ivd, Kat2b, Katnbl1, Kcna2, Kdelr2, Khk, Pnp, Klkb1, Lamp2, Lcat,
Lipc, LOC120101643, Lypla1, Macrod1, Manf, Maob, Map2k5, Mat1a, Mbl1, Mcee, Mdh2, Mgat4b, Mgst1, Mpc1, Mrps5, Msmo1, Mst1, Mtarc2, Mvd, Mvk, Ndfip1, Ndufa10l1, Ndufb10, Ndufb5, Ndufb7,
Ndufv2, Nherf1, Nit2, Nme3, Nr0b2, Nr1h3, Nr1h4, Nrbp2, Nrep, Nsdhl, Nt5e, Nudt4, Oaf, Osgin1, Ostf1, Otc, P4hb, Pabir1, Pacc1, Pah, Papss2, Park7, Pck1, Pdia3, Pdia4,
Pdia5, Pemt, Pgap6, Pgrmc1, Pkdcc, Plaat3, Plg, Pon1, Ppa1, Ppp1r3c, Ppp4r3a, Prdx1, Prdx4, Prodh1, Prodh2, Prph, Psma2, Psmb3, Psmb4, Psmc2, Pts, Pxmp2, Rab11a, Rab29, Rab38,
Rarres2, Rbp1, Rdh11, RGD1565157, RGD1565889, Rida, Rnase4, Rnaset2, Rnls, Rpl10, Rpl29, Rpl32, Rpl39, Rps17, Rps6, Rrp7a, RT1-Da, Sc5d, Sccpdh, Scp2, Sdc2, Sdf2l1, Selenop, Serf2, Serpina10,
Serpina11, Serpina3c, Serpina3m, Serpina3n, Serpind1, Serping1, Shmt2, Slc10a1, Slc19a2, Slc22a1, Slc22a18, Slc25a25, Slc2a2, Slc37a4, Slco1a1, Slco2b1, Snrnp25, Sod1, Sod2, Sparc, Spp2, Srd5a1, St3gal6, Stac3, Stap2,
Stard10, Stbd1, Sub1, Sult1a1, SULT1C1, Sult2a1, Swi5, Tbca, Tln2, Tm9sf2, Tmem150a, Tmem223, Tpsb2, Tpt1, Tram1, Tsc22d1, Tsku, Tspan12, Tspan31, Tst, Txndc15, Ugp2, Ugt2b15, Upb1, Uqcrh,
Urah, Urod, Vkorc1, Vps51, Vtn, Wbp1l, Zfand6, Zfp36l1
